Organism: Homo sapiens
Source: Harmonizome dataset LINCS L1000 CMAP Signatures of Differentially Expressed Genes for Small Molecules
Set type: small molecule perturbation
Association: gene-small molecule associations by differential expression of gene following small molecule perturbation
Measurement: gene expression by L1000 assay

Increased expression (15):
JCHAIN, CKAP4, IGKV4-1, IGKV1-5, PLPP3, 1060P11.3, SLC7A11, S100A9, ABCB6, FTH1, CHI3L1, HLA-DQA1, G6PD, IL13RA2, IGLV2-23

Decreased expression (7):
- AKAP12 (A-kinase anchoring protein 12)
- CDKN2A (cyclin dependent kinase inhibitor 2A)
- MGP (matrix Gla protein)
- NPY1R (neuropeptide Y receptor Y1)
- PIK3R1 (phosphoinositide-3-kinase regulatory subunit 1)
- SLC27A2 (solute carrier family 27 member 2)
- TXNIP (thioredoxin interacting protein)

Set: BRD-K03557653_-666_MCF7_6.0_h_10.0_um
